# GSK3A_knockdown_205_GDS4305

Organism: Homo sapiens
Source: Enrichr library Kinase Perturbations from GEO
Set type: genes differentially expressed after knockdown, knockout, mutation or overexpression of the named gene
Resource: http://www.ncbi.nlm.nih.gov/geo/

Up-regulated or higher (300):
ACOT9, ACP2, ACTB, ADA2, ADCY2, ADH5, ADSL, AFG3L2, AIF1, ALOX5AP, AMPD2, ANAPC15, ANP32B, ANTKMT, ANXA9, APRT, ARHGAP19, ARHGAP26, ARID3A, ARK2N, ARL6IP4, ARL6IP5, ASNS, ATF4, ATP1B2,
ATP4A, ATP5MJ, ATP6V0A4, ATP6V1A, ATP6V1B2, ATP8B2, B3GAT3, BAX, BIN2, BIRC5, BNIP1, BUD23, C1orf54, C1QL1, C2CD5, CACYBP, CADPS, CARD9, CARS1, CASP1, CBS, CCNA2, CCR8, CD53, CD63,
CD99, CDC123, CDC42SE1, CDO1, CEBPB, CHMP3, CINP, CLIC1, COMMD9, CORO1A, COX7C, CRIM1, CSF2RA, CSNK2B, CSTA, CSTF1, CTSA, DAB2, DCUN1D4, DDHD2, DDX47, DESI1, DNAJC15, DYNLRB1, DYRK1A,
EEIG1, ELP5, ENC1, ENTPD1, ERBB4, ESR1, ETHE1, ETV5, EVA1B, FANCE, FAT1, FCGR1A, FCGR1BP, FGD6, FYN, G6PC3, GALC, GALNT7, GARS1, GAS7, GID8, GLUD1, GMDS, GNB5, GPR37,
GRM1, GSC2, GSTZ1, GTF2E1, GTSE1, GUCA1A, GZMK, H2AX, HBEGF, HEXB, HIF1A, HJURP, HMG20B, HMGN4, HPCAL1, HSD17B10, IARS1, IER5, IFI16, IFT52, IGLV@, IL10RA, IL3RA, ITGAE, ITGAM,
IVNS1ABP, KCNJ16, KCNN2, KIF18B, KIF4A, KLHDC4, KLRA1P, KRT6B, LAMTOR5, LEPROTL1, LGALS9, LILRB5, LOX, LRAT, LRP10, LSM1, LST1, MAP4K4, MAPRE1, MED28, MGST3, MIOS, MMP16, MMP9, MOBP,
MON2, MPC2, MPRIP, MRC2, MRPL23, MRPL24, MRPL35, MRPS14, MRPS16, MRPS18A, MSC, MTMR11, MTREX, MTSS1, MYO1B, MYOC, MYOF, NAAA, NAGA, NCAPH, NDUFA3, NDUFA9, NDUFB8, NDUFC2, NEK1,
NFKB1, NIBAN1, NINJ2, NPDC1, NRP1, NTAQ1, NUP210, PAK4, PBRM1, PCK2, PDCD6IPP2, PGAP6, PHB2, PIGF, PKNOX1, PLPP1, PNKP, POLR1E, POLR2E, POM121L9P, PON3, POU2F3, PPM1G, PPP6R1, PRC1,
PREP, PRF1, PRKACG, PRPS1, PSD3, PSG1, PSG9, PSMF1, PTGER3, PTGS1, QSOX1, RAB13, RAB1B, RAB8A, RAC1, RAF1, RCN1, REEP5, REX1BD, RGS10, RGS16, RNF139, RNH1, RPL17, RPL36,
RPS10, RPS16, RPS6, RPS6KA4, RRS1, RUSF1, S100A4, S100P, SAA1, SARS1, SASH1, SCAND1, SEMA4C, SEPTIN8, SEPTIN9, SET, SH3BP4, SHLD2, SHMT2, SIAH2, SIL1, SKIC8, SLA, SLC1A4, SLC1A7,
SLC30A1, SLC35D1, SLC38A1, SLC4A7, SLITRK5, SMIM14, SNAI1, SNRPD1, SORL1, SOX14, SPCS2, SPECC1L, SPOP, SPTLC2, SSR2, ST14, ST3GAL5, STAM, STK39, SUMO3, SUN2, SYNGR3, TAP2, TCF7L2, TIMM8B,
TIMP3, TM4SF20, TMEM258, TNFAIP3, TNFSF14, TNFSF9, TNNT1, TRIM14, TRIM44, TSPYL4, UBE2N, USP1, USP11, VAPA, VASP, VBP1, WDR41, WDR73, XRCC1, ZCCHC8, ZFTA, ZKSCAN8, ZNF24, ZNF410, ZNF576

Down-regulated or lower (300):
NPC1, CCNE1, UBR7, ILKAP, PEBP1, RASGRP2, NPFF, CLCN7, GLCE, SCGB1A1, PGK1, MTMR14, TUBD1, IFT38, DAP3, PROSER1, UIMC1, RNPEP, H3C12, PRPF3, DNAJC16, SNX13, FAM120A, GTF2B, SIKE1,
C2orf42, OTUD7B, TMEM59, ARHGEF12, SERPINB1, MAU2, SLC25A37, TRAFD1, OSBP, SETX, ZNF394, ZNHIT3, DCP1A, ZNF45, LAMP5, NAG18, DHX40, ANKS1A, TRIP11, TRIM36, RAB26, ANKLE2, CYP2C8, SNRNP200, CELSR3,
SLC25A4, CDC14B, SLC10A1, EHBP1L1, ZNF266, SLC35F2, NAGPA, LZTFL1, MYO1F, ALB, ST6GALNAC2, GREB1, CTBP2, EXOC1, NCOA4, ARIH1, NCBP3, NBPF1, DUSP10, HOXA5, EIF3D, GBE1, PNRC2, CLASRP, FOXN3-AS2,
MZF1, NDUFAF7, BMPR1A, CIDEC, PLEKHM1, ZP4, ADCY9, STAG2, RAG1, LSM3, MYC, NGDN, TGIF1, GTF3C3, ATOX1, TPP2, MEPCE, GPR173, SCT, INF2, FGB, IFFO1, EZH1, S100A9, UPF2,
GFI1, PDE8A, CSNK1G2, ITGA2B, CCNC, METTL5, SLC67A2, RELA, DIS3, COQ8A, ARHGAP32, SPI1, KRT7, CTSG, DNAI2, OGA, ZNF224, FHIP2B, SKP1, MAP3K7, ZNF395, MTO1, LIG1, CFL1, ATG13,
TXNDC9, ALDH1A3, CCNI, RB1CC1, CTNNAL1, FAM149B1, CRYBG3, PQBP1, ARL4C, OSBPL11, ABCA7, CCHCR1, RSRC2, PCF11, ECPAS, RAP1GAP, WDR37, TRMT1, DENND3, SLC44A4, UBTF, RIOK3, VWA8, NUP85, TARBP1,
TRAK1, ARTN, MAN2B2, SULT2A1, TGS1, ANXA4, LAPTM4B, TRPC6, ZBTB6, CYB561D2, FAM174B, AKAP17A, NCOA6, AKT2, MCF2L, ABCC1, ALDH7A1, PMFBP1, CASP8AP2, SRGN, GFPT1, NUP153, TES, DCLK2, ZNF222,
RCC1L, CEP43, WAC, PARP11, FGF13, RNF44, PRDM4, HSPA4, ITPR2, ZNF669, FBXO9, NUP50, BAG1, ATPAF2, NIPAL2, ADAM17, S100PBP, MYO10, USP33, RPL19, POLG, PRKRIP1, ACTG1, METTL3, POLR2B,
NARF, PHLPP1, CPSF7, ATAD2B, NETO2, S100A8, IFNA8, ECHS1, INTS7, CEACAM6, CYB5R1, TULP3, MARCHF8, DCAF6, MT2A, CCDC28A, KHDC4, PIP4K2C, MYCNOS, NAT8, GPRC5A, SMG8, HUS1, TSN, ITSN2,
MPIG6B, MRE11, POGZ, TTLL3, PART1, LAS1L, SNRPN, ABHD6, FASTKD3, NACC2, SON, CLK3, OR1A2, DMRTB1, EDA, RPL35A, ST8SIA2, CYLD, PAK2, MT1F, EGR4, CFLAR, SETD1B, KDM4B, MTMR1,
SEC24B, MCCC1, ACSL3, PPWD1, PLS1, TMEM33, ANKRD40CL, RECQL5, RFC1, ARIH2, POLDIP3, LARP4B, AGRP, STAT3, ISYNA1, KEAP1, BRD8, MTFR1, SIRT1, YME1L1, C1R, SH3GLB1, TPD52, CAT, NARS2,
CNOT1, TAB2, RIPOR1, USP15, ASB4, MAP6D1, ZNF7, BCL6, MCM7, PPID, TEX41, GPATCH8, CD3G, DCAF15, ANO2, TPT1, TINAGL1, GLO1, IRS4, ZBTB38, FBXW2, P2RY2, CCDC47, TNFRSF25, DHTKD1

Study: GDS4305
